MCF7 ENTINOSTAT 100NM 24H
Homo sapiens, Enrichr library Sciplex Drug Perturbation Signatures 2025

Set type: genes differentially expressed after treatment with a drug or compound
Resource: https://jaspar.elixir.no/

Up-regulated or higher (498):
ABCA12, ABHD2, ABI2, ABLIM1, ADIPOR2, AGR3, AIG1, AKAP9, ALCAM, AMIGO2, AMMECR1, ANKAR, ANKRD12, ANKRD27, ANO10, ANXA9, APTX, ARHGAP12, ARHGAP26, ARHGAP35, ARHGAP5, ARHGEF3, ARID3B, ARIH1, ARL6IP5,
ARMH3, ARRB1, ARSD, ATF7IP, ATN1, ATP2B4, ATP8B2, ATRNL1, ATRX, B4GALT1, BABAM2, BAZ2B, BBS9, BCAS1, BCAS3, BCAS4, BCL11B, BCOR, BICD2, BMERB1, BMP7, BMPR1B, BRAF, BRWD3, CAB39L,
CALR, CAPN8, CASP8AP2, CAV1, CBX1, CC2D1A, CCDC191, CCDC83, CCN5, CCNB1IP1, CD2AP, CD44, CDC27, CDC42EP4, CDYL2, CELSR2, CEP192, CERS4, CHD9, CLDN3, CLTC, CMBL, CNKSR3, COA1, COL12A1,
COL4A5, COL4A6, COL5A2, CORO2A, COX6C, CPSF6, CRABP1, CRABP2, CRACD, CREB3L1, CROT, CTNNA3, CUEDC1, CXXC5, CYP24A1, DCDC2, DHCR7, DIAPH2, DIAPH3, DLC1, DNAJC22, DNASE1, DNM1, DNMBP, DPM2,
DRAM1, DRC4, DSG2, DST, DYNC2H1, ECHDC1, ECHDC2, ECPAS, EDC3, EEIG1, ELAPOR1, ELF3, ELOVL2, ELP2, EML6, EMP2, ENTREP1, EPB41L1, ERBB3, ERBB4, ERC2, ERRFI1, ESR1, FAM120AOS, FAM168A,
FASTKD1, FAXDC2, FHIT, FIGN, FILIP1L, FIS1, FOCAD, FOXO1, FOXP1, FRK, FUT8, GATA3, GDPD1, GINM1, GIPC1, GLCCI1, GLRA3, GNA13, GNA14, GNAS, GNB5, GNGT1, GON4L, GPC6, GPRC5A,
GREB1, GRHL2, GTF2IRD1, GTF3A, GULP1, GUSB, H2AC6, H2AJ, HACD3, HDAC5, HDAC8, HHAT, HIF1A, HINT1, HIVEP2, HIVEP3, HNRNPA3, HSH2D, HSPA1A, HSPB1, HTATIP2, ICA1L, IER3, IGF1R, IGF2BP2,
IGFBP4, IGFBP5, IGSF1, IKZF2, ILKAP, ITGB5, ITPRID2, KANK2, KDELR1, KDM6A, KIAA0513, KIAA1217, KIF13B, KLF5, KLHL8, KMT2A, KMT2C, KMT2E, KRT18, KRT19, KRT8, KRT80, LDLRAD4, LDOC1, LIMA1,
LIPH, LNX1, LRBA, LRP1B, LUC7L3, LYPLAL1, MACF1, MACROH2A1, MAGED2, MAN1A1, MAP3K1, MAP3K13, MAP3K20, MAP4K4, MAPK8IP3, MARCHF10, MBD5, MBNL2, MCC, MCM6, MECOM, MGP, MGST1, MLKL, MLPH,
MLXIP, MMP12, MORF4L2, MREG, MRPL43, MRPS5, MRTFA, MSI2, MUC1, MUC16, MUC5B, MUSK, MYH14, MYO1B, MYOF, N4BP2L2, N4BP3, NAA40, NAALADL2, NAV1, NAV2, NCAM2, NCOA3, NCOR2, NDUFB9,
NEDD9, NHERF1, NIPAL2, NMD3, NME7, NOL3, NPY1R, NQO1, NR5A2, NRCAM, NRDC, NRG3, NSUN4, OLA1, OSTF1, OVOL2, OXA1L, P3H4, PACS1, PALB2, PALLD, PAPSS1, PARD6B, PARP14, PARP8,
PATJ, PBX1, PCDHB16, PCF11, PDCD6, PDE9A, PECR, PGCKA1, PGPEP1, PGR, PHF21A, PHF3, PHLDB2, PIAS1, PIAS2, PIK3IP1, PLD3, PLEKHA4, PNISR, PNKD, PPP1R12A, PPP1R13L, PPP1R9A, PPP2R2A, PPP2R5A,
PPP3CA, PRELID3B, PREX1, PRICKLE2, PRKAG2, PRKCH, PRKCI, PRKG1, PRLR, PRXL2A, PSMA1, PTK2, PTPN12, PTPRK, PUF60, PUM1, PURB, QPRT, R3HCC1L, RAB11FIP1, RAB18, RAB29, RAB31, RAB7A, RABEP1,
RAD23B, RALGPS2, RAPH1, RBL2, RBM15, RBM23, RBM47, RBMS1, RBMS2, RDX, RGS17, RGS6, RHOBTB3, RHOD, RMND1, RNASE12, RNF24, RNF43, RPL10A, RPL21, RPL7, RPS14, RPS24, RPS27, RPS3,
RPS6KA2, RRP7A, RTN4, RYK, S100A14, SAMD12, SCAP, SCD, SCRN1, SDF2, SELENON, SEMA3B, SEMA4B, SEPHS2, SERPINA3, SFTPA2, SGCG, SKIC3, SKIL, SLC19A2, SLC22A15, SLC25A25, SLC25A36, SLC35E2B, SLC38A1,
SLC38A2, SLC39A6, SLC6A14, SLC7A2, SLC7A5, SLPI, SMAD3, SMAGP, SMIM14, SNED1, SNRNP200, SOX4, SPG7, SPINT2, SPNS1, SPTBN2, SPTSSB, SQSTM1, SREK1, SRGAP1, SRI, SRSF2, SSH2, STAP2, STC1,
STC2, STK38, STRBP, SUFU, SULT2B1, SUPT3H, SVIL, SYNJ2, TAB2, TAB3, TACC2, TAF7, TANC2, TANK, TBC1D2B, TBC1D9, TBCA, TBK1, TBL1X, TBL1XR1, TBX2, TCEAL4, TCF7L2, TESK2, TET2,
TEX14, TFDP2, TGFB2, TGFBR1, TKT, TLK2, TLN1, TMEM123, TMEM135, TMEM184B, TMEM192, TMEM44, TMEM64, TNFRSF21, TNIP1, TOB1, TOM1L1, TOP6BL, TOR1AIP2, TP53BP1, TPD52, TRAFD1, TRERF1, TRIQK, TRPV4,
TSLIG1, TSPAN15, TTC17, TTC28, TTC39A, TUBB8, TUBD1, TUSC3, TXLNA, TXNIP, TXNRD1, UBE2H, UBL4A, UGCG, UGDH, USP3, USP32, USP48, USP8, VASP, VGLL4, VMP1, WDR26, WDR75, WIPF2,
WWP1, WWTR1, XBP1, XPNPEP3, YIPF4, ZBTB20, ZBTB46, ZCCHC8, ZFHX2, ZFHX3, ZFP36L1, ZFP36L2, ZHX2, ZKSCAN1, ZMYND8, ZNF217, ZNF444, ZNF514, ZNF580, ZNF609, ZNF682, ZNRF1, ZPLD1

Down-regulated or lower (500):
ACAP2, ACSL3, ACTN4, ACTR3, ADARB1, ADCY9, ADI1, ADRM1, AGAP1, AGO2, AGO3, AGR2, AKAP13, ALKBH5, ALMS1, ANAPC5, ANKIB1, ANKRD11, ANKRD17, ANP32B, APPBP2, APRT, ARFGEF1, ARFGEF2, ARID1B,
ARL15, ARPC2, ASCC3, ASH1L, ATAD2, ATAD2B, ATG7, ATP11C, ATP1A4, ATP2B1, ATP5MC2, ATP9A, ATXN1, ATXN7, ATXN7L1, BAZ1A, BCAS2, BICDL1, BIRC6, BLTP2, BOD1L1, BPTF, BRCA1, BRIP1, BRWD1,
BSG, BTBD9, CACNG4, CALCR, CAMKMT, CAMSAP1, CARMIL1, CCNI, CCNY, CCSER1, CD81, CDC42BPB, CDR2, CENPB, CENPP, CEP350, CERT1, CHD6, CHLSN, CLASP1, CLSTN2, CMYA5, CNOT4, COG5, COP1,
CORO1B, COX8A, CPLANE1, CREBBP, CSE1L, CST3, CTDSPL2, CTNNA1, CTNND2, CUX1, CYB561, DCAF7, DDX27, DDX42, DDX56, DDX6, DICER1, DIDO1, DIP2A, DLG1, DNAJC1, DNAJC5, DOCK1, DOP1B, DPH6,
DPP8, DSPP, DSTN, DSTYK, DTD1, EEA1, EIF1, EIF2B3, EIF3B, EIF3H, EMCN, EP400, EPB41L2, EPRS1, ESYT2, EVL, EXOC4, EXOC6B, EXT1, EZH2, FAF1, FAM120A, FANCA, FANCC, FBXL17,
FBXL20, FBXO11, FBXW7, FCHSD2, FNBP1, FNBP4, FOXK1, FOXK2, FOXO3, FREM2, FZR1, GABPB1, GALNT6, GAN, GAPDH, GATAD2A, GATAD2B, GFRA1, GLE1, GLG1, GLYR1, GMDS, GMPS, GNA12, GNAQ,
GPATCH2, GPATCH8, GPHN, GPR137C, GRB2, GSE1, GTF2I, H3-3B, HADHA, HDGFL3, HDLBP, HECTD1, HECTD4, HECW2, HELZ, HELZ2, HERC1, HIBADH, HM13, HNRNPAB, HS3ST3A1, HS6ST1, HS6ST3, HSP90AA1, HSP90AB1,
HSP90B1, HSPD1, IFI27, IFI6, IFITM3, ILF3, IMMP2L, INTS2, IQGAP1, ITGB4, JAK1, KHDRBS1, KIF14, KMT5B, KNTC1, KPNB1, KSR2, LARP1B, LATS1, LDLR, LGALS12, LIN52, LLGL2, LMAN2, LMBR1,
LMNA, LNPEP, LOC112694756, LONRF2, LRP10, LRP11, LRPAP1, LRRFIP1, LY6E, MACC1, MACROD1, MACROD2, MAML3, MAN1A2, MAP3K2, MAP3K3, MAP7, MARCHF6, MARK3, MAST4, MB21D2, MBTD1, MBTPS1, MCU, MDN1,
MECP2, MED13, MED13L, MEF2A, MKI67, MLEC, MPHOSPH10, MRPL13, MRPS34, MTCH2, MTCL2, MTHFD1, MTHFD1L, MYH9, MYO10, MYO1D, MYO5A, MYO5C, NAP1L1, NBAS, NBEAL1, NEBL, NECTIN2, NFATC2IP, NHP2,
NOL11, NPAS3, NPDC1, NRP1, NSD2, NT5C3A, NUP155, NUP160, NVL, OSBPL10, OSBPL2, OSBPL8, OXR1, P4HB, PABPC1, PACS2, PAFAH1B1, PAN3, PARD3B, PARN, PAWR, PCBP3, PCDH7, PCNT, PCNX4,
PCSK6, PDS5A, PDXK, PEAK1, PHC3, PIK3CB, PIK3R1, PIP5K1A, PITPNA, PITPNC1, PKM, PKN2, PKP4, PLCB1, PLEKHA5, PLK2, PLXDC2, PLXNA4, PMEPA1, PPDPF, PPIB, PPM1D, PPM1G, PPP1CA, PPP2R3C,
PPP2R5C, PPP2R5E, PPP4R3A, PRKAR1B, PRKCA, PRKCE, PRKDC, PRKRIP1, PRPF6, PRR11, PRRC2B, PSMD6, PTGES2, PTGES3, PTPN1, PTPRA, PTPRF, PTPRG, PUS7, RAB10, RAB11FIP3, RAB21, RAB22A, RAB3D, RAB6A,
RABGAP1L, RABL6, RACK1, RALGAPA1, RALY, RANBP17, RAP1B, RAPGEF1, RBM39, RBM4, RBPMS, RC3H1, RCOR1, RFWD3, RHEB, RLF, RNASE3, RNF115, RNF149, RNF168, RNF216, RNGTT, RPL13A, RPL23A, RPL28,
RPL30, RPL32, RPL37, RPL37A, RPL39, RPL7A, RPL8, RPLP1, RPLP2, RPN2, RPS18, RPS2, RPS21, RPS29, RPS5, RPS6KB1, RRP1B, RTF2, RUNX1, SACK1B, SAMD1, SAP130, SAPCD2, SCAI, SCAMP2,
SCYL2, SDK1, SEPTIN9, SERBP1, SERPINA2, SETX, SFMBT2, SHISA9, SIDT1, SIK3, SIPA1L1, SIPA1L3, SKA2, SLC12A2, SLC1A5, SLC24A3, SLC25A1, SLC39A11, SLC43A2, SLC52A2, SLC9A2, SLF2, SMARCC1, SMG6, SMURF1,
SMYD3, SND1, SPAG1, SPAG9, SPIDR, SPPL3, SPRED2, SPTBN1, SPTLC2, SQLE, SRRM2, SS18L1, SSR1, STAT1, STAU1, STK24, STXBP5, SULF2, SUMF1, SUPT16H, SYNE2, SYTL2, TAF3, TAMM41, TASOR2,
TASP1, TBC1D5, TBC1D8, TBCD, TCF12, TET3, TFF1, TFF3, TGOLN2, THADA, THOC7, THSD4, TLE1, TM9SF3, TMED10, TMEM120B, TMEM164, TMEM178B, TMEM245, TMOD3, TMPO, TMSB10, TMTC2, TNPO1, TNRC18,
TNRC6A, TOP1, TOPBP1, TP53, TPM4, TPT1, TRAPPC9, TRIM33, TRIM37, TRIO, TRIP11, TRPM7, TRPS1, TSEN2, TTC3, TUBA1B, TUBB4B, UACA, UBA2, UBE2Z, UBE4B, UBR3, UBTF, UBXN4, ULK4,
UPF2, USP6NL, UVRAG, VKORC1L1, VPS13B, VPS13D, VPS51, VPS53, VTI1A, WAPL, WWOX, XPO1, XRCC5, YWHAZ, ZC3H14, ZC3H18, ZFP64, ZHX3, ZMYM2, ZNF106, ZNF251, ZNF638, ZNF652, ZNF791, ZRANB3
